Organism: Homo sapiens
Source: Harmonizome dataset LINCS L1000 CMAP Chemical Perturbation Consensus Signatures
Set type: small molecule perturbation
Association: gene-small molecule associations by differential expression of gene following small molecule perturbation
Measurement: gene expression by L1000 assay

Increased expression (64):
- TBP (TATA-box binding protein)
- RPS5 (ribosomal protein S5)
- IL6R (interleukin 6 receptor)
- CCP110 (centriolar coiled-coil protein 110)
- OLAH (oleoyl-ACP hydrolase)
- IKZF1 (IKAROS family zinc finger 1)
- USP6NL (USP6 N-terminal like)
- PRMT8 (protein arginine methyltransferase 8)
- NFKBIB (NFKB inhibitor beta)
- RPL22 (ribosomal protein L22)
- TPTE (transmembrane phosphatase with tensin homology)
- UBE3C (ubiquitin protein ligase E3C)
- SV2B (synaptic vesicle glycoprotein 2B)
- FAU (FAU ubiquitin like and ribosomal protein S30 fusion)
- TCP11 (t-complex 11)
- CNTRL (centriolin)
- RPL17 (ribosomal protein L17)
- CT62 (cancer/testis associated 62)
- BMP2K (BMP2 inducible kinase)
- FBXL18 (F-box and leucine rich repeat protein 18)
- NRDE2 (NRDE-2, necessary for RNA interference, domain containing)
- GNA11 (G protein subunit alpha 11)
- SRCAP (Snf2 related CREBBP activator protein)
- DEPP1 (DEPP autophagy regulator 1)
- DRAP1 (DR1 associated protein 1)
- LRRFIP1 (LRR binding FLII interacting protein 1)
- SLC2A6 (solute carrier family 2 member 6)
- NLRP1 (NLR family pyrin domain containing 1)
- KIAA0408 (KIAA0408)
- SSTR2 (somatostatin receptor 2)
- GRK3 (G protein-coupled receptor kinase 3)
- AKR1B10 (aldo-keto reductase family 1 member B10)
- CLEC16A (C-type lectin domain containing 16A)
- SOD2 (superoxide dismutase 2)
- FBXW7 (F-box and WD repeat domain containing 7)
- AMBRA1 (autophagy and beclin 1 regulator 1)
- TAF4 (TATA-box binding protein associated factor 4)
- CNOT6 (CCR4-NOT transcription complex subunit 6)
- SPINK2 (serine peptidase inhibitor Kazal type 2)
- DMC1 (DNA meiotic recombinase 1)
- IRAK3 (interleukin 1 receptor associated kinase 3)
- YPEL1 (yippee like 1)
- CYBB (cytochrome b-245 beta chain)
- LDB1 (LIM domain binding 1)
- SFI1 (SFI1 centrin binding protein)
- CD302 (CD302 molecule)
- PCSK5 (proprotein convertase subtilisin/kexin type 5)
- ZFYVE9 (zinc finger FYVE-type containing 9)
- AMPD3 (adenosine monophosphate deaminase 3)
- LDHC (lactate dehydrogenase C)
- RBMXL2 (RBMX like 2)
- ATF7IP (activating transcription factor 7 interacting protein)
- RPL28 (ribosomal protein L28)
- RPS26 (ribosomal protein S26)
- GTF2H5 (general transcription factor IIH subunit 5)
- TNFAIP2 (TNF alpha induced protein 2)
- DOP1A (DOP1 leucine zipper like protein A)
- MPHOSPH8 (M-phase phosphoprotein 8)
- CRYBG2 (crystallin beta-gamma domain containing 2)
- ZBTB16 (zinc finger and BTB domain containing 16)
- CFTR (CF transmembrane conductance regulator)
- DNAL4 (dynein axonemal light chain 4)
- ZNF85 (zinc finger protein 85)
- RHD (Rh blood group D antigen)

Decreased expression (90):
SPDEF, RUVBL1, ID4, CHAD, CALU, GRPR, MUC2, SPTBN5, KIR2DL1, GTPBP3, P2RX4, ATP10B, CA14, CTNNA3, SHFL, PZP, ITPKB, SRC, ENOPH1, GABRR2, APLNR, TCTN2, DNAJA4, SALL2, CCNT1,
NR4A2, FAM107A, CHD1, PTBP2, TCFL5, PJA2, VPS52, ST7L, MC1R, NR4A3, SEMA4G, RAB8A, KCNJ1, MUC5AC, TLL2, GNA13, SKP1, SLC44A1, MXRA5, FCGBP, NPHS2, CAPN9, TFF1, EDA2R, GABRB2,
CD5, IL1RAPL2, GPRIN2, KRT9, HOXC8, ZNF816, KLHL9, PSORS1C2, SOAT2, FA2H, PLAT, RCAN1, EPN2, ARHGEF28, PLAU, OCA2, ZNF528, HEY1, DDAH2, PMP2, ZNF552, MTHFR, PCGF2, ACADM, CREM,
GPR3, SUCLG2, MEIS1, OLFML3, ANGPT2, USH1C, IL17RB, NR2F6, ACVR2B-AS1, MTHFSD, NME7, AQP2, MAP3K19, YWHAZ, NTS

Gene set: BRD-K16588281
